Organism: Mus musculus
Source: Enrichr library RNAseq Automatic GEO Signatures Mouse
Set type: genes differentially expressed between conditions of a GEO RNA-seq study

Up-regulated or higher (250):
Zbtb46, Atp2b4, Mllt6, Gm28043, Micall1, Mcemp1, Akap13, Lrp8, Aph1c, Cacfd1, Lilrb4a, H2-Oa, Hip1r, Zfp366, Nfat5, Zbtb18, Flrt3, Klri1, Mybpc3, Arap2, Spata2, Gm45038, Slc2a6, Mmd, Rel,
Rab11fip1, Tnfrsf8, Ddx6, Apol7c, Tmem131, Slc7a1, Eps8, Nectin1, Tnip3, Ramp3, Cxcr5, Pkib, Sp140l2, GM17555, Srgap3, Cx3cl1, Tnfsf4, Mt1, Mefv, Mthfs, Timd4, Rps27, Specc1l, Mrtfa, Lrrc32,
Tk1, Crtc2, Vps37b, Lilrb4b, Etv6, Csf2rb2, Uap1, Ryr1, Dennd11, Tmem72, 5330417H12Rik, Tank, Fyn, Mdn1, Malt1, Sub1, Chst11, Mast4, Avpi1, Alcam, Plat, Appl1, Ext1, Dennd4a, Slfn2,
Nfkb1, Eif4e, Cgref1, Map4k4, Garin1a, Nelfcd, Zfp263, Flt3, Ptpn23, Rps6ka2, Srgn, Flnb, Cd209a, Stat4, Cd80, Casp4, AIM1, Rhof, Gm13722, Samsn1, Dot1l, Arih2, Ifitm1, Foxp4, Itga5,
Krt80, Zhx2, Nrp2, Fancc, Agpat4, Nr4a3, Bcl2a1d, Col27a1, Ccr7, Kit, Eno2, Lad1, Gm17131, Tle3, Gm42669, Jak2, Cd209c, Rab8b, Gmeb2, Ccnd2, Ehf, Igsf11, Sqstm1, Mmp25, Pik3r5,
Ifitm2, Gfpt1, Cd44, Phldb1, Siglecg, Etv3, Nfkb2, Marcksl1, Dhx40, Serpinb9, St3gal1, Nid2, Dhx15, Slc2a3, Gprc5a, Klri2, Pde4b, Lsp1, Spag9, Gpr132, AC132444.6, Pvr, Stk40, Utrn, Ccdc167,
Dcbld2, Pde2a, Fem1c, Tamalin, Adgre5, Wnt11, Nopchap1, Traf1, Adgrg6, Tspoap1, Rps15, Cd86, Ccl22, Helz2, Hilpda, Cldn1, Gucd1, Fbxo11, Ero1b, Relb, Arl5c, Cflar, Zfp267, Hivep2, Cytip, Cyth1,
Itgb7, Myo1g, Jarid2, Chd2, Rnf157, Tnfrsf1b, Tmem38b, Foxn3, Zeb1, Pik3r1, Mbtd1, Samd11, Jdp2, St8sia4, Tex51, Rps24, Zswim4, Prkce, Tbc1d4, 4930523C07Rik, Gpr137b, Cmtr1, Ahr, Kdm6b, Antxr2,
Il18rap, Map3k14, Dusp5, Alpk2, Nfkbib, Mt2, Stat5a, Odc1, Foxp1, Cd207, Tmem63b, Plagl1, Il1r2, P2ry10, Lrrfip2, Nod2, Strip2, Lnx2, Sema7a, Ehd1, Usp16, Bclaf3, Ppp1r16b, Inf2, Abcc1,
Srxn1, Irf5, Tnfsf9, Kif21b, Ktn1, Mthfsl, Tmem39a, Nop58, Ikbkb, Ppfibp2, Il7r, Lztfl1, Txnrd1, Bcl9l, Med13l, Adam23, Fgfr1, Rbpj, Ankrd33b, Slc41a1, Csf2rb, Zc3hav1, Hivep1, Stum

Down-regulated or lower (250):
1600014C10Rik, 5031439G07Rik, Abca1, Abcc5, Abcg1, Abhd12, Aco1, Adam10, Adam15, Adam9, Agps, Ankle2, Ap1b1, Apoe, Arhgap24, Arid5b, Asah1, Atp13a2, Atp6v0a2, AU040320, Axl, Bin2, Bltp2, Blvra, Bnip2,
Bst1, C1qa, C1qb, C1qc, C4b, Cacna1d, Camk1, Camk2d, Capn15, Ccr2, Cd164, Cebpa, Cep250, Cept1, Cfb, Chsy1, Ckap5, Clec4a3, Cmklr1, Cndp2, Cnot8, Coro2a, Cpne3, Cpt1a, Csf1r,
Ctsa, Ctsb, Ctsc, Ctsd, Ctsl, Ctss, Cxcl9, Cyp4v3, Daglb, Dcaf5, Ddi2, Dgkz, Dock5, Dse, Dtx3l, Dusp6, Dynll2, Ehmt2, Eif2ak1, Eif4e3, Ep300, Erp29, Espl1, Evi5, Extl3,
Fam3c, Farsb, Fbh1, Fcgr1, Fcgr3, Fmn1, Galnt2, Gart, Gatm, Gbp2, Gbp3, Gbp6, Gbp7, Gde1, Glb1, Glg1, Gmfb, Gna15, Gns, Gpnmb, Grn, Gtf2i, Gusb, Hacd4, Heatr5a,
Hexa, Hhex, Hk3, Hltf, Hvcn1, Idh1, Idh2, Ifi204, Ifi211, Igtp, Incenp, Inppl1, Irf8, Itfg1, Itga6, Itgb5, Itpripl2, Kat14, Kif3b, Klf13, Klf3, Klhl25, Klhl9, Kpnb1, Lamp1,
Lap3, Lasp1, Lgals9, Lhfpl2, Lman1, Ly6i, Lyz2, Mafb, Man1a2, Man1c1, Man2b1, Map3k11, Marchf1, Mat2b, Mcm6, Mcmbp, Mertk, Mitf, Mmp14, Mpeg1, Psap, Mtpn, Myo1f, Myo7a, Myof,
Naa60, Naglu, Nagpa, Naip2, Nbr1, Nckap5l, Ncln, Ndst1, Nfic, Nin, Nrp1, Numa1, Osbpl3, Ostm1, Oxr1, Pald1, Parp1, Parp9, Pcyox1, Pdxk, Pias2, Pla2g7, Plekhg1, Plekhm1, Plin3,
Plxnb2, Ppargc1b, Ppfia4, Ppm1h, Ppp1cc, Prkacb, Prr12, Prune2, Ptpn6, Rab11fip5, Rab31, Rab3il1, Rcor1, Rhob, Rnpep, Rpa1, Rps6ka1, Rrbp1, Rreb1, Rtcb, Rxra, Samhd1, Sash1, Sash3, Scimp,
Sdc3, Secisbp2l, Sema4b, Serpina3g, Sgk1, Sipa1, Sirpa, Slc25a45, Slc38a12, Slc39a10, Slc45a4, Slfn1, Snx27, Snx5, Socs6, Spint1, Spsb1, Stat1, Sting1, Sumf1, Tbc1d10b, Tbl1xr1, Tgfbi, Tgtp1, Tifab,
Timp2, Tlr4, Tlr8, Tmem106a, Tmx4, Tnfaip8l2, Tnfrsf21, Tns3, Tpr, Trem2, Trim14, Tsc22d4, Twf2, Ube2q1, Ube4b, Ucp2, Uggt1, Vipas39, Wdfy2, Zbp1, Zbtb14, Zbtb7b, Zfp148, Zfp282, Zfp36l2

Gene set: Cd11B Dcs Established Pulmonary GSE116210 1
Study: GSE116210
